Organism: Homo sapiens
Source: Enrichr library LINCS L1000 Chem Pert
Set type: genes differentially expressed after treatment with a drug or compound
Resource: https://clue.io/

Up-regulated or higher (57):
ST3GAL6, ATP6V1E1, NOSIP, NRP2, NOP14-AS1, UBQLN2, NR1H2, RAB3GAP1, CCDC91, P4HTM, RETSAT, ZWINT, ANO10, ZWILCH, REX1BD, LOX, APOC4, C11orf71, PMP22, CLDN3, FAM234B, CNPPD1, DYRK2, CARD8, DYRK1B,
SND1-IT1, NPBWR2, ENTPD4, NR2F6, PNLIPRP2, GNL3L, ACKR4, ATP2B3, NOS3, IL16, PLEKHA6, FGFR2, DDB2, PHC1, L1CAM, AP2S1, ZNF821, FOXC2, ZNF83, FZD9, RTN3, TRAM2, PMS2P5, XBP1, UBE2C,
LIG3, GATA3, ERAP1, APLNR, ARL4A, EPS8, PLEKHA5

Down-regulated or lower (98):
- ABCC6 (ATP binding cassette subfamily C member 6)
- ABCC8 (ATP binding cassette subfamily C member 8)
- AGK (acylglycerol kinase)
- AGPAT3 (1-acylglycerol-3-phosphate O-acyltransferase 3)
- AGPAT4 (1-acylglycerol-3-phosphate O-acyltransferase 4)
- AKR1A1 (aldo-keto reductase family 1 member A1)
- AMIGO2 (adhesion molecule with Ig like domain 2)
- AMT (aminomethyltransferase)
- AMZ2 (archaelysin family metallopeptidase 2)
- APAF1 (apoptotic peptidase activating factor 1)
- APEH (acylaminoacyl-peptide hydrolase)
- APPBP2 (amyloid beta precursor protein binding protein 2)
- ARHGEF40 (Rho guanine nucleotide exchange factor 40)
- ARMC8 (armadillo repeat containing 8)
- ASB1 (ankyrin repeat and SOCS box containing 1)
- ATP2C1 (ATPase secretory pathway Ca2+ transporting 1)
- AURKB (aurora kinase B)
- BDKRB2 (bradykinin receptor B2)
- BTN3A1 (butyrophilin subfamily 3 member A1)
- C2CD2 (C2 calcium dependent domain containing 2)
- CACNB1 (calcium voltage-gated channel auxiliary subunit beta 1)
- CAMKK2 (calcium/calmodulin dependent protein kinase kinase 2)
- CAPNS1 (calpain small subunit 1)
- CAPRIN1 (cell cycle associated protein 1)
- CASP10 (caspase 10)
- CD47 (CD47 molecule)
- CD81 (CD81 molecule)
- CD84 (CD84 molecule)
- CDH18 (cadherin 18)
- CDKL5 (cyclin dependent kinase like 5)
- CEACAM3 (CEA cell adhesion molecule 3)
- CENPE (centromere protein E)
- CFTR (CF transmembrane conductance regulator)
- CGGBP1 (CGG triplet repeat binding protein 1)
- CIC (capicua transcriptional repressor)
- CLCC1 (chloride channel CLIC like 1)
- CNIH1 (cornichon family member 1)
- COL4A6 (collagen type IV alpha 6 chain)
- COL5A1 (collagen type V alpha 1 chain)
- COMT (catechol-O-methyltransferase)
- COX7C (cytochrome c oxidase subunit 7C)
- CPPED1 (calcineurin like phosphoesterase domain containing 1)
- CROCCP3 (CROCC pseudogene 3)
- CTNND2 (catenin delta 2)
- CYP2D6 (cytochrome P450 family 2 subfamily D member 6 (gene/pseudogene))
- CYP3A43 (cytochrome P450 family 3 subfamily A member 43)
- DAXX (death domain associated protein)
- DBN1 (drebrin 1)
- DCUN1D2 (defective in cullin neddylation 1 domain containing 2)
- DDR2 (discoidin domain receptor tyrosine kinase 2)
- DEGS1 (delta 4-desaturase, sphingolipid 1)
- DENR (density regulated re-initiation and release factor)
- DMAC2 (distal membrane arm assembly component 2)
- EGFR (epidermal growth factor receptor)
- EID1 (EP300 interacting inhibitor of differentiation 1)
- EIF2B3 (eukaryotic translation initiation factor 2B subunit gamma)
- EIF4G1 (eukaryotic translation initiation factor 4 gamma 1)
- ELMO1 (engulfment and cell motility 1)
- ELSPBP1 (epididymal sperm binding protein 1)
- ERAP1 (endoplasmic reticulum aminopeptidase 1)
- FDFT1 (farnesyl-diphosphate farnesyltransferase 1)
- FUBP1 (far upstream element binding protein 1)
- GABRR2 (gamma-aminobutyric acid type A receptor subunit rho2)
- GATA2 (GATA binding protein 2)
- GFI1B (growth factor independent 1B transcriptional repressor)
- GPATCH3 (G-patch domain containing 3)
- GPR25 (G protein-coupled receptor 25)
- GPX1 (glutathione peroxidase 1)
- GSTA1 (glutathione S-transferase alpha 1)
- GSTZ1 (glutathione S-transferase zeta 1)
- GTF2A1 (general transcription factor IIA subunit 1)
- H2AC8 (H2A clustered histone 8)
- HESX1 (HESX homeobox 1)
- HK2 (hexokinase 2)
- HROB (homologous recombination factor with OB-fold)
- ITGB5 (integrin subunit beta 5)
- KLHL21 (kelch like family member 21)
- LSR (lipolysis stimulated lipoprotein receptor)
- MAMLD1 (mastermind like domain containing 1)
- MYL9 (myosin light chain 9)
- NENF (neudesin neurotrophic factor)
- NPRL2 (NPR2 like, GATOR1 complex subunit)
- NUP62 (nucleoporin 62)
- OXCT1 (3-oxoacid CoA-transferase 1)
- PDHX (pyruvate dehydrogenase complex component X)
- PGM1 (phosphoglucomutase 1)
- PLXNA1 (plexin A1)
- POU5F1P4 (POU class 5 homeobox 1 pseudogene 4)
- PRUNE1 (prune exopolyphosphatase 1)
- PXN (paxillin)
- RAC2 (Rac family small GTPase 2)
- RPN1 (ribophorin I)
- SLC29A1 (solute carrier family 29 member 1 (Augustine blood group))
- SLC38A6 (solute carrier family 38 member 6)
- SPDL1 (spindle apparatus coiled-coil protein 1)
- STAT5B (signal transducer and activator of transcription 5B)
- TFDP1 (transcription factor Dp-1)
- TMCO1 (transmembrane and coiled-coil domains 1)

Gene list: CPC006 A549 6H-BRD-A36630025-0.35
